Gene list: S0-EE-YEL3_1uM
Species: Homo sapiens
Database: Harmonizome dataset NIBR DRUG-seq U2OS MoA Box Gene Expression Profiles
Description: Dose=1uM, N-(4-{5-[3-(Acetylamino)phenyl]-2-(2-Aminopyridin-3-Yl)-3h-Imidazo[4,5-B]pyridin-3-Yl}benzyl)-3-Fluorobenzamide, allosteric AKT inhbitor targeting AKT1 (Novartis, 56965952)
Link: https://pubchem.ncbi.nlm.nih.gov/compound/56965952
Set type: drug perturbation
Association: gene-drug perturbation associations by differential expression of gene following drug perturbation
Measurement: gene expression by RNA-seq

Increased expression (5):
- MT2A (metallothionein 2A)
- C19orf33 (chromosome 19 open reading frame 33)
- RPLP2 (ribosomal protein lateral stalk subunit P2)
- MMP1 (matrix metallopeptidase 1)
- NNMT (nicotinamide N-methyltransferase)
